Organism: Homo sapiens
Source: Enrichr library LINCS L1000 Chem Pert
Set type: genes differentially expressed after treatment with a drug or compound
Resource: https://clue.io/

Up-regulated or higher (103):
- ABCA1 (ATP binding cassette subfamily A member 1)
- ABI2 (abl interactor 2)
- ADAR (adenosine deaminase RNA specific)
- ADCK2 (aarF domain containing kinase 2)
- ADCYAP1 (adenylate cyclase activating polypeptide 1)
- ADGRL4 (adhesion G protein-coupled receptor L4)
- ADH5 (alcohol dehydrogenase 5 (class III), chi polypeptide)
- AGRN (agrin)
- ALB (albumin)
- ALDH3A2 (aldehyde dehydrogenase 3 family member A2)
- ALPG (alkaline phosphatase, germ cell)
- ANK1 (ankyrin 1)
- APEX1 (apurinic/apyrimidinic endodeoxyribonuclease 1)
- ATXN1 (ataxin 1)
- ATXN2L (ataxin 2 like)
- B9D2 (B9 domain containing 2)
- BAIAP2 (BAR/IMD domain containing adaptor protein 2)
- BCAT2 (branched chain amino acid transaminase 2)
- BNC2 (basonuclin zinc finger protein 2)
- CALU (calumenin)
- CAPG (capping actin protein, gelsolin like)
- CD36 (CD36 molecule (CD36 blood group))
- CDH6 (cadherin 6)
- CFH (complement factor H)
- CIZ1 (CDKN1A interacting zinc finger protein 1)
- CNMD (chondromodulin)
- CXCR4 (C-X-C motif chemokine receptor 4)
- CYP2E1 (cytochrome P450 family 2 subfamily E member 1)
- CYP4F11 (cytochrome P450 family 4 subfamily F member 11)
- DCAF11 (DDB1 and CUL4 associated factor 11)
- DDX31 (DEAD-box helicase 31)
- DKFZP434A062 (uncharacterized LOC26102)
- DPT (dermatopontin)
- DST (dystonin)
- DTL (denticleless E3 ubiquitin protein ligase adapter)
- DTNA (dystrobrevin alpha)
- DTX2 (deltex E3 ubiquitin ligase 2)
- EI24 (EI24 autophagy associated transmembrane protein)
- ENDOU (endonuclease, poly(U) specific)
- EPOR (erythropoietin receptor)
- EXO5 (exonuclease 5)
- FAM224A (family with sequence similarity 224 member A)
- FLJ42627 (uncharacterized LOC645644)
- G3BP1 (G3BP stress granule assembly factor 1)
- GRID2 (glutamate ionotropic receptor delta type subunit 2)
- GRK6 (G protein-coupled receptor kinase 6)
- HAVCR1 (hepatitis A virus cellular receptor 1)
- HEG1 (heart development protein with EGF like domains 1)
- HNRNPA3 (heterogeneous nuclear ribonucleoprotein A3)
- HTR3A (5-hydroxytryptamine receptor 3A)
- HTR5A (5-hydroxytryptamine receptor 5A)
- IGFBP1 (insulin like growth factor binding protein 1)
- ITPR3 (inositol 1,4,5-trisphosphate receptor type 3)
- KCNC3 (potassium voltage-gated channel subfamily C member 3)
- KCNJ12 (potassium inwardly rectifying channel subfamily J member 12)
- KCTD14 (potassium channel tetramerization domain containing 14)
- KDM4A (lysine demethylase 4A)
- KPNA2 (karyopherin subunit alpha 2)
- LAMB4 (laminin subunit beta 4)
- LDHC (lactate dehydrogenase C)
- LDLR (low density lipoprotein receptor)
- LDLRAP1 (low density lipoprotein receptor adaptor protein 1)
- LGR5 (leucine rich repeat containing G protein-coupled receptor 5)
- LHFPL6 (LHFPL tetraspan subfamily member 6)
- LIG3 (DNA ligase 3)
- LRFN4 (leucine rich repeat and fibronectin type III domain containing 4)
- LRP3 (LDL receptor related protein 3)
- LRRC15 (leucine rich repeat containing 15)
- LTBP3 (latent transforming growth factor beta binding protein 3)
- MAU2 (MAU2 sister chromatid cohesion factor)
- MIIP (migration and invasion inhibitory protein)
- MRPL15 (mitochondrial ribosomal protein L15)
- MUSK (muscle associated receptor tyrosine kinase)
- N4BP2L2-IT2 (N4BPL2 intronic transcript 2)
- NEU2 (neuraminidase 2)
- NFX1 (nuclear transcription factor, X-box binding 1)
- NOX4 (NADPH oxidase 4)
- OR1D2 (olfactory receptor family 1 subfamily D member 2)
- OTUB1 (OTU deubiquitinase, ubiquitin aldehyde binding 1)
- PIGF (phosphatidylinositol glycan anchor biosynthesis class F)
- PIN1P1 (peptidylprolyl cis/trans isomerase, NIMA-interacting 1 pseudogene 1)
- PNP (purine nucleoside phosphorylase)
- POU3F2 (POU class 3 homeobox 2)
- PPP2R5D (protein phosphatase 2 regulatory subunit B'delta)
- PPWD1 (peptidylprolyl isomerase domain and WD repeat containing 1)
- PRKCI (protein kinase C iota)
- PTPRC (protein tyrosine phosphatase receptor type C)
- PTPRO (protein tyrosine phosphatase receptor type O)
- PXN (paxillin)
- PYY (peptide YY)
- RAD50 (RAD50 double strand break repair protein)
- RPAP1 (RNA polymerase II associated protein 1)
- SHTN1 (shootin 1)
- SRCAP (Snf2 related CREBBP activator protein)
- SYNGR3 (synaptogyrin 3)
- TAF1A (TATA-box binding protein associated factor, RNA polymerase I subunit A)
- TEAD3 (TEA domain transcription factor 3)
- USP14 (ubiquitin specific peptidase 14)
- USP6NL (USP6 N-terminal like)
- VCAM1 (vascular cell adhesion molecule 1)
- VPS26C (VPS26 endosomal protein sorting factor C)
- ZNF148 (zinc finger protein 148)
- ZWINT (ZW10 interacting kinetochore protein)

Down-regulated or lower (97):
ACTR5 ADGRB3 ADGRE3 AP3S2 ARID3B ARIH2 ASPN ATG12 ATOX1 ATP2A3 ATP6V1D ATP7A ATXN7L1 BABAM2 BBS10 BCKDK BCL10 BCLAF1 BLK CARMIL1 CCDC25 CCDC33 CCDC40 CCL18 CCL5
CD7 CEP135 CHD8 CREB3L1 CYP1A1 DAXX DCP1A DCPS DDOST DENND3 DHRS2 DMPK DNAI2 DNAJA2 DUSP3 DYRK1B EHMT1 ELF5 FBXO11 FLJ11292 FXYD3 G6PC2 GATA3 GFI1B GNG11
GNPDA1 GOSR1 GPR161 GPR22 GUF1 H3C11 H4C4 HADHB HEMK1 HLA-DMA HLF HLTF HNF4A HRH3 IFNA2 IKBKB KIFBP KLHL35 KYAT3 LINC01565 MNAT1 MYL9 NALF2 NUDT7 OPLAH
PCM1 PDE4DIP PMS2P3 POP4 PYY RAB11B REX1BD RPS6 SATB1 SCCPDH SNTB2 STAT5B TCERG1 TOP2A TRAM2 TRAPPC6A UBE3C URI1 WIPF2 XPNPEP1 XYLB ZC2HC1C

Gene list: CPC008 MCF7 24H-ncgc00165208-01-10.0
